Organism: Mus musculus
Source: Enrichr library HDSigDB Mouse 2021
Set type: gene signatures collected for Huntington's disease research
Resource: https://www.hdinhd.org/

Genes (45):
Acot10, Adgrl1, Asb6, Camta2, Cdk5rap1, Cenpt, Cflar, Chmp4c, Cndp2, Cnr1, Dnaaf5, Exph5, Fen1, Fmnl1, Gart, Hdac4, Hs6st3, Kank1, Kcnh1, Klf11, Klhl29, Lrfn4, Mapk8ip2, Nol9, Nrxn2,
Phf13, Pld3, Plec, Prim2, Pxn, Rnf26, Sart3, Sema7a, Slc27a4, Slc35a2, Slc39a14, Sorbs2, Sptan1, Sptbn2, Srebf2, Thop1, Ttc19, Txndc11, Ufsp1, Zdhhc14

Gene list: Genes Down-Regulated In iSPNs Of 3 Mon HdhQ111 Vs HdhQ20 PMID32681824
Study: PMID:32681824
